Organism: Homo sapiens
Source: Enrichr library LINCS L1000 Chem Pert
Set type: genes differentially expressed after treatment with a drug or compound
Resource: https://clue.io/

Up-regulated or higher (53):
- ZNF586 (zinc finger protein 586)
- ID2 (inhibitor of DNA binding 2)
- NR4A2 (nuclear receptor subfamily 4 group A member 2)
- RSRC2 (arginine and serine rich coiled-coil 2)
- BMAL1 (basic helix-loop-helix ARNT like 1)
- CDKN1A (cyclin dependent kinase inhibitor 1A)
- EGR1 (early growth response 1)
- ATF3 (activating transcription factor 3)
- KLF2 (KLF transcription factor 2)
- ID3 (inhibitor of DNA binding 3)
- ANPEP (alanyl aminopeptidase, membrane)
- TGIF1 (TGFB induced factor homeobox 1)
- HES1 (hes family bHLH transcription factor 1)
- FOSB (FosB proto-oncogene, AP-1 transcription factor subunit)
- DMTF1 (cyclin D binding myb like transcription factor 1)
- BAG3 (BAG cochaperone 3)
- CCNL1 (cyclin L1)
- PPP1R15A (protein phosphatase 1 regulatory subunit 15A)
- ID1 (inhibitor of DNA binding 1)
- SMAD7 (SMAD family member 7)
- KHDC4 (KH domain containing 4, pre-mRNA splicing factor)
- HOXA5 (homeobox A5)
- TIPARP (TCDD inducible poly(ADP-ribose) polymerase)
- CBLB (Cbl proto-oncogene B)
- DSP (desmoplakin)
- MAGEA3 (MAGE family member A3)
- AKAP13 (A-kinase anchoring protein 13)
- APOA2 (apolipoprotein A2)
- CDKN1B (cyclin dependent kinase inhibitor 1B)
- DDIT3 (DNA damage inducible transcript 3)
- NFIL3 (nuclear factor, interleukin 3 regulated)
- BHLHE40 (basic helix-loop-helix family member e40)
- DNMBP (dynamin binding protein)
- TSC22D3 (TSC22 domain family member 3)
- FZD7 (frizzled class receptor 7)
- NR4A1 (nuclear receptor subfamily 4 group A member 1)
- CDC25B (cell division cycle 25B)
- SC5D (sterol-C5-desaturase)
- SLC2A3 (solute carrier family 2 member 3)
- STX1A (syntaxin 1A)
- ZNF217 (zinc finger protein 217)
- EFNA1 (ephrin A1)
- TCIM (transcriptional and immune response regulator)
- GATA3 (GATA binding protein 3)
- DYRK3 (dual specificity tyrosine phosphorylation regulated kinase 3)
- GADD45B (growth arrest and DNA damage inducible beta)
- JUNB (JunB proto-oncogene, AP-1 transcription factor subunit)
- FOXO1 (forkhead box O1)
- TRIB1 (tribbles pseudokinase 1)
- H2BC12 (H2B clustered histone 12)
- HMOX1 (heme oxygenase 1)
- KDM3A (lysine demethylase 3A)
- SIK1 (salt inducible kinase 1)

Down-regulated or lower (58):
ANXA3, CAMK2N1, CAV1, CAV2, CCL2, CD200, CEMIP2, CERK, CLIC3, COX7A1, CPM, CSRP2, DDIT4, DKK1, EDN1, EEF1A2, EIF2S3, FERMT1, FHL1, HBB, HS3ST1, IFI44L, IGFBP5, KAZN, LYZ,
MEIS2, MME, MMP7, MNDA, MOB1A, MSLN, MX1, MYBPC1, NEDD9, NMU, NSG1, NT5E, NXN, OSBPL8, PHLDA1, PRDX2, RAB38, RPS6KA2, SCD, SERPINE2, SLC24A3, SLC6A14, SLC6A8, SLC7A1, SPON2,
SRSF6, TAX1BP3, THBS1, TMEM47, TMSB15A, TSPAN31, UBE2J1, WSB2

Set: LJP006 HS578T 3H-QL-XII-47-10
